Organism: Homo sapiens
Source: Harmonizome dataset LINCS L1000 CMAP Signatures of Differentially Expressed Genes for Small Molecules
Set type: small molecule perturbation
Association: gene-small molecule associations by differential expression of gene following small molecule perturbation
Measurement: gene expression by L1000 assay

Increased expression (21):
- ANXA1 (annexin A1)
- CDKN1B (cyclin dependent kinase inhibitor 1B)
- CLDN3 (claudin 3)
- CLEC11A (C-type lectin domain containing 11A)
- CRABP2 (cellular retinoic acid binding protein 2)
- DSP (desmoplakin)
- EGR1 (early growth response 1)
- GARRE1 (granule associated Rac and RHOG effector 1)
- GRB7 (growth factor receptor bound protein 7)
- KLK6 (kallikrein related peptidase 6)
- LXN (latexin)
- NEAT1 (nuclear paraspeckle assembly transcript 1)
- NID2 (nidogen 2)
- PFKL (phosphofructokinase, liver type)
- RCBTB2 (RCC1 and BTB domain containing protein 2)
- SCNN1A (sodium channel epithelial 1 subunit alpha)
- SPRED2 (sprouty related EVH1 domain containing 2)
- VCAN (versican)
- VTCN1 (V-set domain containing T cell activation inhibitor 1)
- ZFP36L2 (ZFP36 like 2 zinc finger CCCH-type)
- ZNF331 (zinc finger protein 331)

Decreased expression (17):
ADRB2 NKG7 JCHAIN PNP PDGFA DCN NUPR1 1060P11.3 HPGD SFTPA2 AGR2 PTGER4 BEX3 PTGDS CXCL13 MUC5B SRSF3

Gene set: BRD-K94012289_OSI-027_BT20_3_h_3.33_um
